CPC011 VCAP 24H-estradiol-10.0
Homo sapiens, Enrichr library LINCS L1000 Chem Pert

Set type: genes differentially expressed after treatment with a drug or compound
Resource: https://clue.io/

Up-regulated or higher (60):
- NUDCD3 (NudC domain containing 3)
- CD84 (CD84 molecule)
- CXCL11 (C-X-C motif chemokine ligand 11)
- CEBPD (CCAAT enhancer binding protein delta)
- DNMT3L (DNA methyltransferase 3 like)
- MNAT1 (MNAT1 component of CDK activating kinase)
- BBX (BBX high mobility group box domain containing)
- ATP2A2 (ATPase sarcoplasmic/endoplasmic reticulum Ca2+ transporting 2)
- ADAMTS8 (ADAM metallopeptidase with thrombospondin type 1 motif 8)
- PLS1 (plastin 1)
- SHTN1 (shootin 1)
- HLF (HLF transcription factor, PAR bZIP family member)
- PTPN2 (protein tyrosine phosphatase non-receptor type 2)
- CCR1 (C-C motif chemokine receptor 1)
- BAX (BCL2 associated X, apoptosis regulator)
- JPT2 (Jupiter microtubule associated homolog 2)
- RETREG2 (reticulophagy regulator family member 2)
- CHEK1 (checkpoint kinase 1)
- PROS1 (protein S)
- C6orf47 (chromosome 6 open reading frame 47)
- ARFGAP2 (ARF GTPase activating protein 2)
- DCUN1D4 (defective in cullin neddylation 1 domain containing 4)
- PAFAH1B1 (platelet activating factor acetylhydrolase 1b regulatory subunit 1)
- ADH5 (alcohol dehydrogenase 5 (class III), chi polypeptide)
- BTG3 (BTG anti-proliferation factor 3)
- CA12 (carbonic anhydrase 12)
- CLCN7 (Cl-/H+ antiporter 7)
- HPRT1 (hypoxanthine phosphoribosyltransferase 1)
- NUP210 (nucleoporin 210)
- ZWILCH (zwilch kinetochore protein)
- BAIAP2 (BAR/IMD domain containing adaptor protein 2)
- ATP2B1 (ATPase plasma membrane Ca2+ transporting 1)
- CAPZB (capping actin protein of muscle Z-line subunit beta)
- GPR161 (G protein-coupled receptor 161)
- LIMCH1 (LIM and calponin homology domains 1)
- AKR1C2 (aldo-keto reductase family 1 member C2)
- TRAPPC6A (trafficking protein particle complex subunit 6A)
- ATF7IP (activating transcription factor 7 interacting protein)
- BTD (biotinidase)
- KCNK5 (potassium two pore domain channel subfamily K member 5)
- APBB2 (amyloid beta precursor protein binding family B member 2)
- ALDH6A1 (aldehyde dehydrogenase 6 family member A1)
- PTPRB (protein tyrosine phosphatase receptor type B)
- MOG (myelin oligodendrocyte glycoprotein)
- CIB2 (calcium and integrin binding family member 2)
- ME2 (malic enzyme 2)
- ZWINT (ZW10 interacting kinetochore protein)
- IGFBP1 (insulin like growth factor binding protein 1)
- P2RY13 (purinergic receptor P2Y13)
- REX1BD (required for excision 1-B domain containing)
- EDEM3 (ER degradation enhancing alpha-mannosidase like protein 3)
- ANKRA2 (ankyrin repeat family A member 2)
- EPN2 (epsin 2)
- GRB10 (growth factor receptor bound protein 10)
- APOE (apolipoprotein E)
- ARHGEF3 (Rho guanine nucleotide exchange factor 3)
- HEXA (hexosaminidase subunit alpha)
- NOTCH1 (notch receptor 1)
- APBA1 (amyloid beta precursor protein binding family A member 1)
- NOSIP (nitric oxide synthase interacting protein)

Down-regulated or lower (106):
H2BC5, FGF18, PIP4K2B, INPP1, EED, STAT5B, ABCC6, DENR, JMJD6, AMH, COL4A6, LAGE3, ANKHD1, ARL1, CLK4, CCNC, BAD, CRYZ, MYL9, H2AC8, ARMC9, OXCT1, ACTB, C6orf62, RPL37,
CCKBR, PDX1, FUT2, APPBP2, GK, PTPRK, FKBP4, AMD1, GPATCH3, BAIAP3, ACTR5, ARMC8, CDKN2D, PSME2, TCEA2, KIFBP, FUBP1, CAPZB, CHIC2, LINC00652, PAGR1, ADCY1, LSR, GABRG2, CCND2,
AKT1, CD33, LPGAT1, ABHD2, TGFBR2, CCZ1, CD86, ADM, SHB, UBE3B, HNRNPC, CIAO3, PLEKHH3, CHML, MAPRE3, COA1, GRK3, APAF1, FERMT2, FOLR3, BCAR3, CD47, WASF3, CPNE6, COL5A1,
DEGS1, ZC2HC1C, GNB3, SACK1E, DAXX, RRP12, IKBKB, TIMM17B, IL1B, CREBL2, CES3, COPZ1, DBN1, FOLH1, ANKRD36BP2, IFFO1, ZNHIT2, EPM2A, CDKL5, ADGRE3, AEBP1, CEP104, ARHGAP26, ANXA3, NUP133,
HSPB7, ATP5MJ, SPTAN1, SMNDC1, DCAKD, CLDN9
